Organism: Homo sapiens
Source: KnockTF
Method: differential expression after knockdown or knockout of a transcription factor or cofactor; direction is not given

Most changed genes, in the source's order (500):
IFIT1, IFIT2, IFIH1, RSAD2, IFIT3, IFI44, USP18, SAMD9, TRANK1, XAF1, MX2, SAMD9L, TLR3, DDX60L, ISG15, IFITM1, AIM2, RIGI, PBK, TTK, IFI35, FOXM1, SP110, TMEM140, PLSCR1,
MKI67, MAD2L1, SKA3, CDCA8, NDC80, EGR1, KIF2C, SHFL, SAMHD1, IRF9, DTL, NEK2, TRIM38, SPAG5, ARHGAP11A, BST2, PTGS2, BIRC5, KBTBD8, TBL1XR1, TOP2A, CDC20, PRR11, CCNA2, DTX3L,
HMMR, NUSAP1, CDCA2, CHML, IFI44L, GTSE1, TDRD7, CEP55, KIF14, CDK1, TRIP13, RRM2, HSPA1A, HJURP, HSPA1B, CCL5, IFIT5, EXO1, NMI, CKAP2L, KIF18B, BUB1, MCM10, EIF2AK2, CEACAM1,
RAD54L, PSAT1, ZNF850, DHX58, EIF4EBP1, MYCT1, CCL2, PRC1, CCNB2, STIL, FIGNL1, ESCO2, MIR3621, NEIL3, HEG1, GBP3, IQGAP3, GINS2, LMNB1, AURKB, KIF20B, EXOSC2, WDHD1, UCN2, KIF23,
DEPDC1, MICAL2, THBS2, C18orf54, MYBL2, SERTAD4, CDC6, UNC13C, CD70, OIP5, SKA1, LYAR, HASPIN, CENPV, ANXA3, AURKA, UBA7, FBXO5, MIR598, RAD23B, FOXF2, XRN1, TMPO, NTF4, UBQLN4,
CDA, CCDC92, NT5DC3, POLR3G, CKAP2, FASN, DSCC1, HMGB2, TRIM21, TYMS, GBP4, RHOJ, C19orf48P, RTKN2, CDCA7L, UHRF1, UBE2T, ASF1B, KIF24, TULP3, TMEM97, MIR622, CDKN3, XRCC2, GEMIN4,
ATXN7L3B, SP100, DIXDC1, ANKRD13C-DT, SRF, SLFN5, CENPW, TOMM34, ZNF596, ASAH2, LOC389765, MCM2, SMC4, NRP2, SORBS2, PRPS1, FZD2, E2F1, CENPK, DUSP16, ARHGAP11B, KRTAP1-5, TFAP4, RRM1, TRERF1,
RTP4, MRPL45, NOX4, LAP3, ENPP4, OGFR, KIFC1, NEK10, MIR194-2, TPD52L1, NT5DC2, NRM, POGLUT3, ANKRD24, KIF4B, SET, ARHGDIB, PM20D2, MELK, GALNT14, CENPM, DEPDC1B, CIP2A, NLE1, HGSNAT,
HS3ST3B1, KIF22, MYBBP1A, IL24, USP13, SPATA6, MCM8, STAC, IL7R, SP140L, HNRNPA3P1, CENPN, LYRM7, COX7C, TROAP, CCDC34, TCF19, CALCOCO1, MIR377, DHX40, PML, MRM1, ESPL1, CAMK4, KIF16B,
CDT1, LYPLA1, TMEM62, RAD54B, ARID1A, MIR516A1, RAD51AP1, RRP1B, SUV39H2, FBL, DPYSL3, PHACTR4, TCOF1, HDX, MIR3122, TMEM184A, BMP2K, RPGRIP1L, GP5, MIR4295, MED12, CCNE2, IFT70B, PSMC3IP, DNAAF9,
GPSM2, SIGMAR1, PEG10, CCNF, CKS1B, PBXIP1, MIR1224, CIZ1, SH3RF2, UCK2, MCM3, PHF11, PLS1, MIR32, BZW2, EXOSC5, BUB1B, TMEM204, RIPK4, TIMELESS, SIPA1L2, SETX, GPR87, RBL1, DOLK,
FEN1, CCNJ, MIR3189, DTYMK, VRTN, SH3BGRL2, LOC646903, EXOC6B, DCLRE1B, MBD5, LMNB2, HSPA1L, RASSF3, RAD51, ADCY3, IRS2, MIDN, ITFG1, PPCS, MIR548H2, ILDR2, CCNYL1, SCD, CMTM3, PFAS,
TWIST2, DAZAP1, TSPAN5, EPS15, DIAPH3, CA9, MIR3939, CMTM7, GGCT, SPOCD1, CEND1, XPO4, NBEA, EEF2K, TCTN2, GRAMD1A, TRIM6-TRIM34, SRM, GINS1, RUFY4, LINC02716, EPCIP, LEF1, SPRY4, ZC3H6,
LIN9, DRD4, NCS1, HNRNPUL1, STXBP1, GPR180, PLSCR4, CILK1, ZNF544, CXCL10, KRTAP10-1, ZC3H8, TP53INP1, CLSTN3, FADS1, SLC66A3, NTNG1, DBF4, CDK6, ZNF701, WNK1, INCENP, MCM7, SH3GL1P2, VAV3,
LDHA, ZNF613, PHF19, CENPA, TOM1, MIR494, KIF5C, AR, JPH1, ZNF521, PAQR4, SFRP1, ORAI1, RPL30, TMEM45A, PARP1, LIFR, TIGD1, JCAD, ACER2, TRAIP, PNPT1, TDRKH, MND1, PSEN1,
XYLB, PPIC, SNHG8, CDC7, GLYR1, EZH2, MCM4, FNIP1, PPA1, YY2, MTRNR2L3, ECSIT, DYRK3, MCM6, EPHB2, PACSIN3, LOC728752, DMXL1, UNC5B, YEATS4, SPG11, USP1, MVD, THAP10, LOC400655,
STK38L, MIR3691, MIR577, PPIF, CHST15, SERTAD1, WWC1, HMGB1, SASS6, ANKRD40, MRTO4, ALX3, CDC25B, ENTPD7, THAP11, ZNF461, WDR62, RAP1GAP2, TMCC3, WDR76, CDK2, RGS4, HDDC2, ZNF652, PVR,
PPIEL, LMLN, GPRIN1, CLINT1, HMGCL, MAML3, CERK, DCP2, ASB9, ANO5, THBS1, KLHL12, GPN3, PCTP, APH1B, CCDC15, CDC25C, CEP78, UBE2L6, ZNF483, HHAT, TENT4B, LIAS, ARL13B, PTDSS1,
DDIT4, CDC42EP1, TFDP1, BBS9, ARHGAP42, TLCD2, MNS1, MIR603, CDCA7, TRIM56, REP15, PSIP1, TXLNG, PYROXD1, KPNA3, PPAT, ZNF790, PER2, HTRA1, TOMM40, BMAL1, BRIP1, GEMIN5, TANK, TRAP1,
TPST2, UBR7, GDF11, TPM1, FBXW4, MIR196B, DNA2, NFIX, ROGDI, CPEB3, CHMP2A, KLHL24, SFXN2, GXYLT2, GSG1L, MPPE1, FBXW10B, CREB3L1, DLX1, RPL21P44, TTC7B, NEXN, AZI2, C3AR1, MIR421

Perturbed factor: MYC (DataSet_01_237)
